GSE214931 1 V 0 TEMOZOLOMIDE HUMAN
Homo sapiens, Enrichr library RummaGEO DrugPerturbations 2025

Study: GSE214931
Set type: genes differentially expressed after treatment with a drug or compound
Resource: https://rummageo.com/

Up-regulated or higher (162):
ABCG4, ABHD3, ACSF2, ACSL5, ADAMTS7, AK1, ALK, AMPD3, AMTN, ANKRD33B, ANXA8L1, APBB1IP, APOE, APOL3, ARHGAP22, ARL4D, ASB2, BDNF, BMAL2, C1QTNF1, C1S, C3, CA4, CACNG4, CAMKK1,
CARNS1, CARS2, CATIP, CCBE1, CCDC63, CCDC69, CCRL2, CD70, CDC42BPG, CDYL2, CEL, CGB8, CITED2, CLCA2, CLIC2, COL26A1, COL4A6, CPA5, CRH, CSMD2, CYGB, CYS1, CYTH4, DAPK2, DCBLD1,
DDB2, DEPP1, DRAP1, DRC10, DUSP14, ELANE, ELAPOR1, ENHO, EPOR, FAM167A, FAM24B, FCHSD2, FDXR, FERMT1, FIBCD1, FOLR3, FOXN1, GAS2L2, GPIHBP1, GPR143, GPR78, GRAMD1B, HERC4, HLA-C, IGDCC4,
IGFN1, IL36RN, IL4R, INHBB, INSC, INSYN2B, ITGAX, ITIH5, IVL, JAKMIP3, KCNJ15, KLK5, KRT13, KRT16, KRT17, KRT33B, KRTAP2-3, L1CAM, LAMC2, MAFB, MAGEA10, MDK, MEOX1, MGST1, MICU1,
MS4A15, NAGK, NECTIN4, NLRX1, NPY4R2, NSDHL, NXF3, PACSIN1, PADI1, PADI4, PGC, PLEKHA6, POU2F2, PROCR, PRR5L, PSG11, PSG8, PSMB9, PTGR1, RASAL3, RASGRF1, RNF103-CHMP3, SAA2, SCNN1B, SERPINA1,
SIRPB1, SLC12A8, SLC22A4, SLC25A20, SMIM3, SOWAHD, SP6, SPANXD, SPATA31D1, SPATA33, SPECC1, TBC1D2, TGM4, TH, THSD1, TMED1, TMEM255B, TMEM44, TMEM51, TNFAIP2, TNFRSF9, TRANK1, TREM1, TREM2, TREML1,
TRIM22, TRIM3, TUBA4A, TUBAL3, UGT1A8, UNC5D, UQCRC1, USP4, USP43, ZNF114, ZNF423, ZP4

Down-regulated or lower (1464):
A2M, AARS1, AARSD1, AASS, ABAT, ABCA13, ABCA6, ABCA8, ABCA9, ABCB1, ABCB4, ABCF2, ABCG1, ABHD17C, ACAA2, ACKR1, ACP2, ACP6, ACSL1, ACSL3, ACSS3, ACTN2, ACTR3B, ADAM22, ADAM23,
ADAMTS1, ADAMTS17, ADAMTS9, ADARB1, ADAT2, ADGRA2, ADGRG6, ADGRL2, ADGRL3, ADM2, ADRA1B, ADRA2A, AFAP1, AFF2, AFTPH, AGK, AGMO, AGPAT1, AHCYL2, AIF1L, AIRIM, AK2, AKNA, AKR1C2, ALDH1A1,
ALDH1A3, ALDH1L2, ALDH2, ALDOC, ALG12, ALG6, ALPK1, AMMECR1L, ANGEL2, ANGPTL1, ANGPTL6, ANK2, ANK3, ANKFN1, ANKH, ANKRD11, ANKRD54, ANKRD61, ANO1, ANP32B, AP3S2, APBA1, APBA2, APCDD1, APCDD1L,
APH1A, APOD, ARAP2, ARB2A, ARF1, ARF5, ARFGAP2, ARHGAP19, ARHGAP28, ARHGAP32, ARHGAP6, ARHGAP9, ARHGEF11, ARHGEF2, ARHGEF26, ARHGEF35, ARHGEF37, ARSK, ASCC2, ASCL1, ASNS, ASPRV1, ASTN1, ATE1, ATF4,
ATF6, ATG101, ATMIN, ATP10B, ATP1A4, ATP6V0A2, ATP6V1E2, ATP8B2, ATPSCKMT, ATRNL1, ATXN2L, ATXN7L3B, AVL9, AZGP1, B3GALT1, B3GALT6, B3GNT7, B4GALNT3, B4GALNT4, B4GALT6, BAALC, BACE2, BAMBI, BAZ1B, BBS12,
BBS9, BCAT1, BCHE, BCKDHA, BCL11B, BCL2, BCL2L2, BCL7B, BCL9, BEX2, BICD1, BICRAL, BIN3, BMP8B, BMPR1B, BNIP2, BOD1L1, BOLA2-SMG1P6, BPNT1, BRAF, BRD1, BRD9, BRINP2, BRINP3, BRIP1,
BTBD3, BTN2A2, BUD23, BZW2, C10orf90, C1orf21, C1QBP, C1QTNF3, C2CD4D, C2orf42, C2orf68, C3orf70, C5orf24, C8orf33, CA13, CA8, CAAP1, CAB39L, CACNA1D, CADM1, CADM4, CADPS2, CAMK4, CAMSAP2, CAMTA2,
CANX, CAPN14, CAPN3, CARS1, CASQ2, CBR1, CBR4, CBX4, CBX8, CCDC106, CCDC121, CCDC146, CCDC181, CCDC184, CCL17, CCL2, CCNJL, CCT5, CCT6A, CCZ1B, CD200, CD55, CD74, CD96, CDC42EP3,
CDC42SE1, CDH15, CDH19, CDK13, CDON, CEBPG, CELF2, CEP170, CEP41, CEP63, CERS1, CERS4, CFAP418, CFAP97, CGN, CHAC1, CHADL, CHAMP1, CHCHD2, CHCHD3, CHD7, CHL1, CHPT1, CHRM3, CHRNB2,
CHST6, CHSY1, CHURC1-FNTB, CIAPIN1, CILK1, CINP, CITED4, CLCN3, CLCN5, CLINT1, CLMN, CLPX, CLVS2, CMKLR2, CMTM5, CMYA5, CNKSR2, CNOT4, CNST, CNTN1, CNTNAP3, CNTNAP3B, CNTNAP3C, COA1, COBL,
COG2, COG7, COL11A1, COL11A2, COL15A1, COL18A1, COL19A1, COL2A1, COL4A4, COL5A3, COL9A3, COLGALT2, COX18, COX19, COXFA4L2, CPE, CPED1, CPNE1, CPSF4, CPXM2, CRCP, CRISPLD1, CRYL1, CSRP1, CSRP2,
CT45A10, CT45A8, CTAGE8, CTHRC1, CTNNA1, CTTNBP2, CTU2, CUL1, CX3CL1, CXXC4, CYP27A1, CYP2J2, CYP3A7-CYP3A51P, CYP7B1, CYREN, CYTL1, CZIB, DAAM2, DACH1, DBNL, DCAF10, DCAF17, DCAF8, DCC, DCHS1,
DCHS2, DCPS, DCT, DDIT4, DDN, DDX10, DDX17, DDX19A, DDX19B, DDX28, DDX41, DDX56, DEDD, DENND11, DENND4B, DEPDC7, DEPTOR, DET1, DGKQ, DHODH, DHRS3, DIPK2A, DIRAS1, DIRAS3, DISP1,
DLX5, DLX6, DMAP1, DMRT2, DNAAF3, DNAH10, DNAH9, DNAJA3, DNAJA4, DNAJB14, DNAJC12, DNAJC15, DNAJC30, DNAJC6, DNMT3A, DOCK1, DOK1, DOK6, DPH2, DPY19L1, DPY19L3, DRC4, DSC3, DTWD2, DUS4L-BCAP29,
DUSP12, DUSP15, DUSP6, DYM, DYNC1I1, DYNC2I1, E2F4, E2F5, EBF1, EBF3, ECRG4, EDNRB, EEF2KMT, EFCAB6, EFHD1, EFS, EHBP1, EHD3, EIF1, EIF2AK1, EIF2B2, EIF2S3, EIF4EBP1, EIF4H, ELAPOR2,
ELK4, ELMO1, ELMOD1, ELOVL2, ELP2, EMC10, EMC8, EN2, ENO4, ENOSF1, ENOX1, ENOX2, ENTPD1, ENTPD6, ENTREP1, EPB41L4A, EPC2, EPHA3, EPHB3, EPRS1, ERAP1, ERBB3, ERICH2, ESPN, ESRP1,
ESRRG, ETV1, ETV3, ETV5, EXOC4, EXOSC10, EXOSC6, EXTL1, EYA4, FABP6, FABP7, FAHD2B, FAM110B, FAM135B, FAM13A, FAM168A, FAM174A, FAM184B, FAM222A, FAM89A, FANCF, FARSA, FASTK, FASTKD4, FAT3,
FBXL17, FBXO10, FBXO25, FBXO7, FBXW8, FCRLA, FCSK, FGF10, FGF12, FGF13, FHDC1, FIBIN, FIP1L1, FLRT1, FLRT3, FLT1, FMC1-LUC7L2, FOXD2, FOXD3, FOXE3, FOXJ1, FOXJ3, FOXL3, FOXO1, FOXR2,
FPGT-TNNI3K, FREM1, FREM2, FRMD4B, FRMD5, FRY, FST, FSTL5, FUOM, FXYD3, FXYD7, FYN, FZD1, FZD6, FZD7, GABRA3, GABRG1, GAGE12G, GAGE12J, GAGE2E, GALNT11, GALNT5, GAPDH, GARIN5A, GARS1,
GART, GAS1, GAS7, GATAD1, GATM, GCC1, GCDH, GDAP1, GDNF, GFRA1, GGA2, GHR, GIMAP2, GIPC3, GJB1, GLDC, GLRX2, GMDS, GNB4, GNG2, GNG7, GOLGA6L9, GON4L, GPATCH4, GPC3,
GPC4, GPC6, GPHRA, GPM6B, GPN2, GPR155, GPR85, GPT2, GPX7, GRAMD2B, GRB10, GRIA2, GRIK3, GRIK5, GRSF1, GSAP, GSTK1, GTF2A1, GTF2I, GTF2IRD1, GTF2IRD2B, GTPBP2, GTPBP4, GUSB, GZMB,
H1-0, H1-10, H3-3B, H6PD, HAND2, HAX1, HDAC9, HEATR1, HELB, HEMK2, HEY1, HEY2, HFM1, HHIP, HIBADH, HLA-DMA, HLA-DMB, HLA-DOA, HLA-DPA1, HLA-DQA1, HLA-DQB2, HLA-DRA, HLA-DRB1, HLA-DRB3, HLCS,
HMCN1, HMG20A, HMG20B, HMGXB4, HMX3, HNF4G, HNRNPH1, HOMER1, HORMAD1, HOXA1, HOXA3, HOXA7, HOXB9, HOXC12, HOXC4, HOXD13, HPGD, HPN, HPSE2, HS6ST2, HSD3B2, HSPA9, HTR2C, HUS1, HYPK,
IARS1, ICA1, IFITM10, IFRD1, IFT172, IFT56, IFT88, IGF1R, IGFBP2, IGSF11, IKZF4, IL16, IL17D, IL1RAP, IMMP2L, IMP4, IMPACT, INPP5B, INPP5F, INTS12, INTS14, INTS15, INTS3, IRAK4, IRS2,
IRX1, IRX6, ISG20L2, ISL2, IST1, ITGA9, ITGB2, ITGB8, ITIH6, ITPK1, ITPRID2, JAKMIP2, JAZF1, JMY, JPH1, KANK1, KANSL1L, KARS1, KBTBD2, KBTBD6, KBTBD7, KCNA2, KCNG1, KCNJ10, KCNJ3,
KCNK15, KCNK5, KCNS3, KCNT2, KCTD15, KCTD20, KCTD3, KCTD7, KDM4C, KDM6B, KDM7A, KIAA0040, KIAA0232, KIAA1614, KIAA1755, KIF16B, KIF21A, KIT, KLF15, KLF9, KLHL13, KLHL2, KLHL20, KLHL29, KLHL8,
KLK2, KNOP1, KRT27, KRT6B, KTI12, L3MBTL2, L3MBTL4, LANCL2, LARP6, LARS1, LATS2, LAYN, LCLAT1, LDLRAD3, LDLRAD4, LECT2, LEF1, LEKR1, LEPROT, LGALS12, LGALSL, LGI4, LHFPL2, LIMCH1, LINC02798,
LINGO2, LLGL2, LMBRD2, LMO4, LOC102724560, LONP1, LOXL3, LPGAT1, LPL, LRAT, LRCH2, LRIG3, LRP8, LRRC37A3, LRRC8B, LRRC8D, LRRTM4, LSAMP, LSM14A, LUC7L2, LVRN, LYSMD1, LYST, LZIC, LZTS1,
MACIR, MACROD1, MAFG, MAG, MAGEA11, MAGEB16, MAGED2, MAGI2, MALSU1, MAML3, MAN1A1, MAOA, MAP2K5, MAP3K1, MAP9, MAPDA, MARCKSL1, MARK1, MARS1, MBD1, MBD5, MBD6, MBLAC2, MDGA2, MDH2,
MDM4, MED10, MEF2A, MEF2C, MEGF10, MEGF9, MEIOB, MEIS1, MEIS2, METAP2, METTL16, METTL18, METTL21A, METTL2B, MEX3C, MFAP3L, MFSD12, MGAT5, MIA, MID1IP1, MINAR1, MINPP1, MIPOL1, MIURF, MKRN1,
MMAA, MMP17, MMP8, MOB1B, MOCS3, MORC2, MOSMO, MPHOSPH8, MPZ, MRFAP1, MRPL9, MRPS14, MRPS17, MRPS27, MRTO4, MSANTD4, MSI2, MTAP, MTHFD1L, MTHFD2, MTMR10, MTO1, MTRR, MTUS1, MTX3,
MXI1, MYCN, MYEF2, MYH14, MYLIP, MYO10, MYRF, MYRIP, NAALADL2, NAF1, NAGLU, NAIF1, NANOGP8, NARS1, NARS2, NAXD, NCALD, NCKAP5L, NDFIP2, NDNF, NDRG1, NDUFAB1, NDUFC1, NDUFS2, NDUFS6,
NEDD9, NEFL, NES, NFATC2, NFE2L2, NFIB, NFKB1, NFYC, NIBAN1, NID1, NIFK, NIP7, NIPSNAP2, NIT1, NKAIN3, NKD2, NKX3-2, NLGN1, NLGN4X, NLRP4, NME5, NOAZFP, NOB1, NOL10, NOL6,
NOM1, NOP14, NOP16, NPAS3, NPR2, NPY1R, NR3C2, NR4A1, NR4A2, NRIP2, NRN1, NRXN3, NSUN4, NSUN5, NTRK2, NUB1, NUDCD3, NUDT3, NUDT4, NUP42, NYAP1, ODAD4, OGDHL, OGFOD1, OLIG2,
OPHN1, OR2A12, OR3A2, OS9, OSBPL10, OSBPL1A, OSBPL6, OSCP1, OSR1, OSTN, OTUD4, OXR1, P2RX7, P2RY1, PABPC4L, PAPSS2, PAQR8, PARN, PARP8, PBX2, PCDH1, PCDH20, PCDHA1, PCDHA4, PCDHA7,
PCDHGA10, PCDHGB7, PCK2, PCSK5, PDAP1, PDCD11, PDCD7, PDE10A, PDE4A, PDE4B, PDGFA, PDSS2, PDXDC1, PDZRN3, PEDS1, PELI1, PER1, PEX19, PEX5L, PFDN2, PFKFB2, PGCKA1, PGM1, PHEX, PHF14,
PHF24, PHGDH, PHYKPL, PI15, PICK1, PIGBOS1, PIGY, PJA1, PKDCC, PKNOX2, PLA2G12A, PLA2G4A, PLAT, PLCB1, PLEKHA4, PLEKHA8, PLEKHB1, PLEKHG1, PLEKHH1, PLEKHH2, PLOD3, PLP1, PLPPR5, PLRG1, PLXNB3,
PMEPA1, PMM2, PMS2, POGK, POGZ, POLDIP3, POLM, POLR1B, POLR2C, POLR3D, POLR3E, POLR3G, POLR3H, POM121, POM121C, POMZP3, POU3F2, PPAN-P2RY11, PPIE, PPIL2, PPM1E, PPP1R12B, PPP1R15A, PPP1R15B, PPP1R16A,
PPP1R3D, PPP1R3F, PPP1R9A, PPP2R5A, PPP3CB, PPP4R3C, PPT2, PRDM5, PRELP, PRKAB2, PRKD1, PRMT3, PROC, PROSER2, PROX1, PRPH2, PRR3, PRR7, PRRX1, PRSS33, PRUNE1, PSAT1, PSME3IP1, PSPH, PTAR1,
PTCH1, PTGS2, PTPN12, PTPN13, PTPRD, PTPRZ1, PUF60, PURB, PWWP3B, PXMP2, PYCR1, PYCR2, PYGB, PYROXD2, PYURF, QKI, QPCT, QTMAN, R3HDM2, RAB28, RAB38, RAB3C, RAB3GAP2, RAP2A, RAPGEF2,
RAPGEF4, RASGEF1B, RASGRP1, RBL2, RBM20, RBM28, RBM33, RBM46, RBMX, RBP1, RCAN1, RCC1L, RCC2, RCOR3, RCVRN, RELL1, REPIN1, RFTN2, RGCC, RGMA, RHBDD1, RHBDD2, RHOBTB3, RHOJ, RHOU,
RIMKLA, RIOK1, RIOX2, RMND5A, RNASE1, RNASEH1, RNF125, RNF130, RNF150, RNF152, RNF157, RNF180, RNF185, RNF212B, RNF41, RNF6, RNMT, ROPN1, ROPN1B, RP9, RPF2, RPIA, RPS6KA2, RPS6KC1, RPS6KL1,
RRP15, RRP7A, RSBN1L, RTKN, RTN1, RUBCNL, RUFY1, RUSF1, RXRG, S100A1, S100B, S1PR2, SAGE1, SAMD5, SARS1, SASH1, SASH3, SBDS, SCARB1, SCCPDH, SCFD2, SCGB1D1, SCIN, SCN9A, SCRG1,
SCRN1, SCYL3, SDAD1, SDC2, SDC3, SDCCAG8, SDE2, SEC11C, SECISBP2, SECISBP2L, SELL, SEM1, SEMA3D, SEMA3E, SEMA4D, SEMA5A, SEMA6A, SEMA6D, SEPHS2, SERBP1, SERPINA3, SERPINA5, SERPINE2, SERPINI1, SERTAD4,
SESN2, SETD4, SETD6, SETDB1, SGCA, SGCD, SGK1, SH3D19, SH3KBP1, SH3PXD2A, SH3YL1, SHC4, SHF, SHMT2, SHROOM4, SHTN1, SIAH1, SIPA1L2, SKIC3, SLAIN1, SLC11A2, SLC18B1, SLC19A2, SLC19A3, SLC1A4,
SLC24A4, SLC25A33, SLC25A4, SLC25A47, SLC26A2, SLC2A10, SLC2A13, SLC30A2, SLC31A1, SLC35B4, SLC35D2, SLC35E2B, SLC35F1, SLC37A3, SLC38A1, SLC39A9, SLC3A2, SLC40A1, SLC4A1AP, SLC5A6, SLC6A9, SLC7A5, SLC9A9, SLC9B2, SLFN5,
SLITRK3, SLITRK6, SLPI, SLTM, SLX9, SMAD1, SMARCD1, SMDT1, SMG7, SMOX, SNAI1, SNAP23, SNCAIP, SND1, SNRPB2, SNTB1, SNX1, SNX24, SNX25, SOBP, SOCS2, SOCS4, SORBS1, SORBS2, SORD,
SOX10, SOX11, SOX2, SOX5, SOX6, SOX8, SPART, SPATA13, SPATA17, SPATA31H1, SPATA6, SPG11, SPHK2, SPMIP11, SPNS2, SPOCK3, SPRED1, SPRY1, SPRY4, SRGAP2B, SRGAP2C, SRPRB, SRSF8, SSBP1, SSX1,
SSX4, ST3GAL1, ST3GAL4, ST6GAL1, ST6GALNAC2, ST6GALNAC3, ST8SIA1, ST8SIA4, ST8SIA5, STARD13, STAT6, STEEP1, STIM2, STK26, STK32B, STON1, STOX2, STXBP2, STXBP5L, STXBP6, SUMF2, SUPT20H, SVEP1, SYCP2, SYNE1,
SYNGAP1, SYNM, SYS1, SYT1, SYTL4, TADA2B, TAF1, TAF4B, TAFA5, TAMALIN, TANC1, TAPT1, TARS1, TARS3, TAS1R1, TAX1BP1, TBC1D8, TBL2, TBX2, TCAF2, TCEA1, TCEANC, TCF12, TCF7L2, TCFL5,
TDRD3, TDRKH, TEKTIP1, TERF2IP, TF, TFAP2B, TFB2M, TFCP2, THBS4, THEM4, THNSL1, TIGD4, TIMM10B, TIMM44, TIMP3, TLCD2, TLE3, TLX1, TM2D3, TMA16, TMBIM4, TMED4, TMED8, TMEM100, TMEM117,
TMEM120A, TMEM167B, TMEM168, TMEM170B, TMEM177, TMEM178B, TMEM182, TMEM184C, TMEM192, TMEM200C, TMEM208, TMEM209, TMEM229B, TMEM231, TMEM248, TMEM26, TMEM267, TMEM268, TMEM33, TMEM45A, TMEM47, TMEM87A, TMOD2, TMPRSS5, TMTC2,
TNFAIP6, TNFRSF19, TNPO3, TOM1L1, TOMM20, TOR1AIP1, TOR1AIP2, TOX3, TOX4, TP53BP2, TP53RK, TPCN2, TPMT, TRABD2B, TRAPPC11, TRIB1, TRIB3, TRIL, TRIM13, TRIM2, TRIM27, TRIM4, TRIM41, TRIM48, TRIM51,
TRIM9, TRMT10A, TRMT9B, TRPC6, TRPM3, TRPM7, TSEN15, TSPAN15, TSPAN31, TSPAN33, TSPAN7, TSR1, TTC13, TTC23, TTC27, TTC28, TTLL1, TUBE1, TWNK, TXNL4B, TYW1, TYW3, UBE2D3, UBE2Q1, UBIAD1,
UBXN2A, UFSP1, UFSP2, UGT8, ULK2, UNC80, UPF3A, UPP1, USP25, USP36, USP6NL, UTP14A, UTP20, UTP25, UTP4, UVSSA, VANGL2, VAPB, VCX, VLDLR, VPS13B, VPS36, VPS37B, VPS41, VPS52,
VWA8, WAC, WARS1, WASL, WDR17, WDR19, WDR3, WDR35, WDR72, WDR73, WDR86, WDR91, WWP2, WWTR1, XAGE1A, XAGE3, XBP1, XKR4, XPA, XPNPEP1, XPOT, YARS1, YIPF1, YIPF4, YKT6,
YRDC, YTHDF2, YWHAG, YY1AP1, ZBTB35, ZBTB48, ZC2HC1C, ZC3H11A, ZC3H13, ZC3H6, ZC3HAV1L, ZC3HC1, ZCCHC3, ZCCHC7, ZCCHC9, ZDHHC17, ZDHHC4, ZEB2, ZFP69B, ZKSCAN1, ZMYM2, ZMYM5, ZMYND11, ZNF16, ZNF18,
ZNF19, ZNF2, ZNF213, ZNF225, ZNF227, ZNF23, ZNF234, ZNF235, ZNF24, ZNF25, ZNF3, ZNF316, ZNF333, ZNF397, ZNF398, ZNF419, ZNF512, ZNF521, ZNF532, ZNF536, ZNF573, ZNF585B, ZNF622, ZNF624, ZNF641,
ZNF648, ZNF667, ZNF696, ZNF70, ZNF704, ZNF746, ZNF777, ZNF785, ZNF814, ZNF827, ZNF830, ZP3, ZSCAN30, ZSWIM5
